Organism: Homo sapiens
Source: Enrichr library LINCS L1000 Chem Pert
Set type: genes differentially expressed after treatment with a drug or compound
Resource: https://clue.io/

Up-regulated or higher (11):
ATP2B2, BNC2, CDHR1, CUL4B, CUL5, ERLIN1, MLEC, ODR4, PLPBP, RAB27A, SYNGR3

Down-regulated or lower (11):
- CRIPT (CXXC repeat containing interactor of PDZ3 domain)
- ENSA (endosulfine alpha)
- CHD7 (chromodomain helicase DNA binding protein 7)
- DHX29 (DExH-box helicase 29)
- CEP68 (centrosomal protein 68)
- EAF2 (ELL associated factor 2)
- HNRNPL (heterogeneous nuclear ribonucleoprotein L)
- CLU (clusterin)
- ADGRE5 (adhesion G protein-coupled receptor E5)
- MIA2 (MIA SH3 domain ER export factor 2)
- CNOT6 (CCR4-NOT transcription complex subunit 6)

Set: CPC015 MCF7 6H-nsc 95397-10.0
